# LJP008 A549 24H-pracinostat-0.37

Organism: Homo sapiens
Source: Enrichr library LINCS L1000 Chem Pert
Set type: genes differentially expressed after treatment with a drug or compound
Resource: https://clue.io/

Up-regulated or higher (92):
ADCY9, ADGRG2, AHR, ALDOC, APLP2, APMAP, AREG, ARG2, ARHGAP29, BCL6, BST2, BTBD3, CA2, CAP1, CD36, CD55, CDH5, CDKN1C, CDR2L, CEMIP2, CHST15, CITED2, CLDN5, CLU, COASY,
CPVL, CRABP2, CYFIP2, DNAJB2, DUSP6, EFNA1, FABP4, FKBP1B, FLNB, FLRT3, FN1, FOXO4, GDPD5, GM2A, GNS, GPX3, GRN, H1-0, H1-2, HCFC1R1, IFI6, INPP1, IRF8, ISG15, JCAD,
KIF5C, L1CAM, LGALS3BP, LIMCH1, LIPA, LTA4H, MAF, MAN1A1, MMD, NDRG1, NEU1, ORMDL2, PCMT1, PECAM1, PEG3, PLA2G15, PLXND1, PRDX2, PRKAR2B, PRPH, PSAP, PTGS2, RCAN1, RHOF, RPL37A,
SCG5, SCGB2A2, SCPEP1, SGCE, SGMS1, SH3BP5, SIDT2, SLC1A1, SLC30A1, SPINK2, SPINT2, SST, SULT1A1, TIAM1, TPST2, UBE2L6, VAT1

Down-regulated or lower (71):
ADGRA3, ADI1, ADM, ALDH5A1, ANXA1, ATF5, AURKA, CASP7, CCL2, CCNA2, CDK2AP1, CTBP1, CXCL10, CXCL11, CXCL13, CXCL8, CXCL9, DKK1, DNAJC9, EIF1AY, FANCI, FKBP11, FOSL1, FOXM1, GPNMB,
GSAP, HDDC2, HDGFL3, HMGA2, HMGB1, HMGB2, HOXB7, HSPH1, IDO1, IGFBP7, IL17RB, JCHAIN, LCN2, LMNB1, MCM5, MCM7, MDK, MLC1, MMP12, MOXD1, MRPL15, NIBAN1, NSMAF, PAICS, PAX6,
PBK, PHF11, POLE2, RBM3, RFC3, RGS1, RPS27L, SELL, SHCBP1, SLC27A2, SPAG7, SPRR3, SPRY2, SUB1, SUV39H1, SYNCRIP, TP53, TRIP13, UBE2C, ZBED1, ZEB1
